Set: Mouse brain 25 weeks vs 100 weeks GSE41018 aging:400
Species: Mus musculus
Database: Enrichr library Aging Perturbations from GEO
Study: GSE41018
Set type: genes differentially expressed between older and younger samples
Resource: http://www.ncbi.nlm.nih.gov/geo/

Up-regulated or higher (289):
Aamp, Acer2, Acly, Acot13, Adipor2, Adissp, Adprh, Adss1, Akr1a1, Alas1, Aldoa, Aldoc, Ank, Anxa3, Ap1b1, Ap2m1, Aplp2, Apod, Apoe, App, Appl2, Arf1, Arl6ip1, Arxes2, Atp1b3,
Atp5f1b, Atp5f1c, Atp5pb, Atp6v1b2, Atp6v1e1, Atp6v1g2, Axl, B2m, Bag1, Bcas1, Bex2, Bhlhe40, C1qb, C1qc, C4b, Calm2, Camk2b, Cd63, Cd81, Cd9, Cdk5rap3, Cenpb, Cers2, Cetn3, Chn2,
Cirbp, Cldn11, Cotl1, Cox4i1, Cox5a, Cox5b, Cox6a1, Cox6b1, Cox7a2l, Cplx1, Cpne6, Cst3, Cstb, Ctnna1, Ctsb, Dbi, Dbndd2, Dbp, Ddrgk1, Ddx25, Degs1, Diras1, Drap1, Dtnbp1, Dusp26,
Eef1g, Eif1b, Eif3f, Eif3i, Eif5, Endod1, Eno2, Etnppl, Extl2, Fah, Fam131b, Fau, Fbrsl1, Fbxo2, Fbxo21, Fbxo6, Fcer1g, Fdps, Fndc10, Fth1, Fto, Gaa, Gad1, Gm6548, Gng13,
Got2, Gpx1, Grina, Gstm5, Hapln2, Hdgfl2, Hint1, Hjurp, Hp1bp3, Hspa2, Idh3g, Ier3, Ifi27, Ifit3, Ifitm3, Imp3, Igfbp5, Impact, Iscu, Bri3, Kndc1, Laptm4a, Laptm5, Lcn2, Ldb1,
Lgals3bp, Lgmn, Litaf, Ly6a, Ly6c1, Lyz1, Maf1, Maged2, Man2b1, Matr3, Med30, Mif, Minar2, Mobp, Morf4l1, Mt1, Mag, Mtch1, Nap1l4, Ndfip1, Ndn, Ndufa1, Ndufb8, Ndufs3, Ndufs7,
Ndufv1, Nipsnap1, Nme2, Npm1, Nrbp2, Oat, Osbpl9, Pacsin1, Park7, Parl, Pcbp2, Pcp2, Pcyox1, Pfkm, Pink1, Pitpna, Pkm, Plekha1, Plekhb1, Plekhb2, Plin4, Pmch, Poldip2, Pon2, Ppa1,
Ppm1a, Prdx1, Prepl, Mbp, Prkar1a, Psat1, Psenen, Psmb3, Psmb6, Psmd4, Ptgds, Ptpn11, Pttg1ip, Pvalb, Rab14, Rab3a, Rab3gap1, Rabac1, Ralbp1, Rasgrf1, Rbfox3, Rbm3, Rhob, Rnaset2b, Rnf208,
Rpa1, Rpl12, Rpl18, Rpl22, Rpl23a, Rpl24, Rpl27, Rpl3, Rpl34, Rpl35, Rpl35a, Rpl36a, Rpl37a, Rpl38, Rpl39, Rpl9, Rps10, Rps12, Rps13, Rps14, Rps15, Rps15a, Rps16, Rps19, Rps2,
Rps20, Rps21, Rps27, Rps27l, Rps4x, Rps6, Rps7, Rps9, Rragc, S100a8, S100a9, Scamp1, Scd1, Scg5, Selenoh, Serinc1, Serpina3n, Sgk1, Shfl, Slc25a18, Slc25a28, Slc2a1, Slc32a1, Slc35b1, Slc6a6,
Smim19, Smim48, Snapin, Snn, Snx17, Sparc, Srsf2, Srsf5, Sst, Sugp1, Sumo2, Sumo3, Syt4, Tbca, Tcea2, Tceal5, Tgm2, Tiam1, Tmbim6, Tmsb4x, Trf, Trub2, Tsc22d4, Tspoap1, Ttr,
Tubg2, Ubb, Use1, Vamp2, Vamp4, Vps28, Vstm2l, Vwf, Wbp2, Wdr6, Xlr4a, Ywhag, Zfas1, Zfyve21

Down-regulated or lower (311):
Acot7, Adcy1, Aftph, Ahcyl1, Aldh2, Anxa6, Ap1ar, Arf3, Arhgdig, Arhgef4, Arl8a, Arpp21, Atp1a2, Atp1b1, Atp1b2, Atp2a2, Atp5mc1, Atp5mc3, Atp5mf, Atp6ap2, Atp6v0b, Atp6v1d, B3gat1, Bbln, Bhlhb9,
Brk1, Btbd1, Ca11, Hpca, Camk2a, Camk2n1, Camta2, Cckbr, Ccl27a, Cct6a, Cct8, Cdk2ap1, Cdk5r1, Cep19, Cggbp1, Chchd10, Chgb, Chordc1, Chtop, Cisd1, Ckb, Clptm1l, Clu, Copz1, Cox8a,
Coxfa4, Cpne4, Csnk1g3, Ctnnb1, Cx3cl1, Cyb5b, Cyria, Dad1, Dcaf7, Dclk1, Dctn5, Ddah1, Diras2, Dlg3, Dmtn, Dnajb1, Dnajc6, Dpysl2, Dynll1, Dynlrb1, Dynlt3, Edf1, Eef1a2, Egr1, Eif4h,
Elob, Elovl5, Emc10, Emc2, Emc6, Enc1, Enpp2, Epb41l1, Exd2, Fem1b, Fkbp1a, Fkbp4, Fnbp1l, Fscn1, G3bp2, Gabarapl1, Gabrb3, Galnt9, Gars1, Gde1, Gh, Gja1, Gnaz, Gnb2, Gpbp1,
Gpc1, Gpr158, Gpr37l1, Gria2, Gspt1, H1f2, H2ac20, H2bc7, Hacd3, Hapln4, Hba-a1, Hdac2, Hey1, Higd2a, Hmgcs1, Hmgn2, Hmgn3, Hnrnpc, Hnrnpl, Hnrnpm, Hpcal4, Hsbp1, Hsp90ab1, Hsp90b1, Hspa8,
Hsph1, Il11ra1, Inpp5a, Irgm1, Isca1, Itpr1, Kalrn, Kcnf1, Kcnk1, Kif5a, Kif5c, Klc1, Klf9, Klhdc2, Lasp1, Ldha, Lman2l, Lmo4, Lypd1, Fez1, Map2, Mapk1, Mapk8, Mapre2, Marcks,
Mcts1, Mfge8, Mien1, Mmd, Morf4l2, Mpped1, Msmo1, Psap, Mtpn, Myh10, Myl6, Napb, Napg, Nceh1, Ndufa13, Ndufa9, Ndufs8, Ndufv2, Nedd8, Neurl1a, Arc, Nomo1, Nptn, Nptx2, Nrcam,
Nrep, Nrgn, Nrn1, Nsmf, Ntsr2, Olfm1, Olig1, Ostc, Oxct1, Pak3, Pde1b, Pdia3, Pdxp, Pgp, Pip4p2, Pja1, Pkia, Pak1, Plp1, Pnma2, Pomp, Ppid, Ppp1r9a, Ppp2ca, Ppp2r1a,
Ppp3ca, Ppp3r1, Prdx2, Prkcz, Prnp, Prr13, Psma5, Ptn, Ptprd, Puf60, Rab15, Rab28, Rab2a, Rab6b, Ralyl, Rangap1, Rasgrp1, Rbm28, Reep5, Rgs4, Rgs7bp, Cck, Rnf10, Rnf11, Rnu6,
Rpl31, Rpl36al, Rplp1, Rps8, Rtn1, Scg2, Scg3, Scoc, Sem1, Senp3, Septin5, Serf2, Sgsm1, Sh3gl2, Slc17a6, Slc17a7, Slc25a5, Slc2a13, Smap2, Smarca2, Smg7, Snca, Snhg11, Snrpd1, Sptbn2,
Srsf7, Stip1, Stmn2, Stt3b, Stx12, Stx1a, Stx7, Sub1, Sult4a1, Sv2a, Sv2b, Svop, Syn1, Syngr3, Syp, Syt1, Syt11, Syt16, Tagln3, Tango2, Tceal9, Thy1, Tmed10, Tmem130, Tmem132a,
Tmem147, Tmem256, Tmem50a, Tmsb10, Tra2a, Tshz3, Tspan7, Tuba1a, Tuba1b, Tubb2b, Tubb4a, Tubb4b, Tubb5, Tufm, Uba1, Uba5, Ubb-ps, Ubc, Ube2b, Ube2n, Ubl5, Ugcg, Uqcr11, Uqcrh, Vgf,
Vopp1, Vsnl1, Vxn, Wasf1, Wsb2, Xbp1, Ypel3, Ywhah, Ywhaz, Zbtb18, Zfp365
